Organism: Homo sapiens
Source: Enrichr library LINCS L1000 Chem Pert
Set type: genes differentially expressed after treatment with a drug or compound
Resource: https://clue.io/

Up-regulated or higher (13):
- CREBBP (CREB binding lysine acetyltransferase)
- CRYGB (crystallin gamma B)
- ATXN7L1 (ataxin 7 like 1)
- KEAP1 (kelch like ECH associated protein 1)
- PTPN6 (protein tyrosine phosphatase non-receptor type 6)
- GYS1 (glycogen synthase 1)
- CAPRIN2 (caprin family member 2)
- BMP8B (bone morphogenetic protein 8b)
- ERLIN2 (ER lipid raft associated 2)
- ASS1 (argininosuccinate synthase 1)
- DOCK9 (dedicator of cytokinesis 9)
- HESX1 (HESX homeobox 1)
- CIB2 (calcium and integrin binding family member 2)

Down-regulated or lower (19):
ARL2BP, BATF, CALU, CIZ1, CLTA, COL16A1, CUL9, DLGAP1, DSG2, DTNA, GAPDH, HAVCR1, HYMAI, KDM6A, LPCAT4, NCKAP1, NOX4, PPAN, WASHC3

Gene list: CPC012 VCAP 24H-BRD-K62748479-10.0
